CPC013 A549 24H-BRD-K63068307-10.0
Homo sapiens, Enrichr library LINCS L1000 Chem Pert

Set type: genes differentially expressed after treatment with a drug or compound
Resource: https://clue.io/

Up-regulated or higher (84):
ABHD6, ABI2, ACTL7A, ADA, ADAP1, ADAT1, ADGRE5, AKAP13, ALDH7A1, ALDH9A1, ALDOA, ALG12, APMAP, ARID1A, ATN1, ATP6V0E1, ATRX, BBIP1, BHLHE40, CALD1, CCHCR1, CEP68, CLASP2, CLEC1B, CLN3,
CLU, CNOT6, COL19A1, CREB1, CRIPT, CTSS, CYP1A2, CYP2E1, DACH1, EAF2, EDA2R, ELP4, ENSA, EPHB2, FAM135A, FDFT1, FERMT2, FFAR2, FGA, FRS2, FZD9, GAPVD1, GHITM, H3C3, HEMK1,
HLA-DRA, HMOX1, ICOS, ID2, IL6ST, INPP5B, INPP5D, ITCH, KAZN, LHX1, MIA2, MISP, NMRK1, NPAS2, NPEPL1, PLXNA1, POU4F2, PPFIBP1, PPP1R14B, PRKG1, RGS5, RPA1, RPL18, RREB1, RTN3,
SYNRG, TAF6, TGFBR2, TMEM230, ULK2, WNT7A, WSB2, ZWILCH, ZWINT

Down-regulated or lower (51):
AMBRA1, ARHGDIB, ASRGL1, ASS1, ATP6V0E1, ATP6V1D, AURKA, BZW1, CBS, CCNF, CDH18, CDHR1, DLX4, DNAJC9, DPP4, DYNLL1, EGF, ERLIN1, FRAT2, GARRE1, GFI1B, GIP, GM2A, GMIP, GNPAT,
GPX7, GRAMD4, GRID2, GUCY1A2, HLA-DQB1, HOPX, ITGB5, JMJD6, LAGE3, LDAH, MAPK13, NPC1, OLFML2B, PAFAH1B3, PGRMC1, REX1BD, SLC27A3, SNCA, STAT5B, TOR1A, TP53BP2, UBE3C, ZSCAN12, ZSCAN16, ZYX,
ZZEF1
